Calcitriol-0.04 mg/kg in CMC-Rat-Heart-1d
Rattus norvegicus, Enrichr library DrugMatrix

Set type: genes differentially expressed in rat or human cells and tissues after a compound
Resource: https://ntp.niehs.nih.gov/drugmatrix/

Up-regulated or higher (315):
Abcc1, Acadvl, Acta2, Adipor2, Adora3, Adprs, Aifm1, Akap4, Akr1a1, Anapc11, Ankmy2, Aoc3, Apoo, Aqp7, Arhgef7, Arid2, Armc10, Atf3, Atp5f1c, Atp5mc1, Atp5mc3, Atp6v1c1, Bach1, Bag3, Banf1,
Bmpr2, Brd2, C18h18orf32, Camk2g, Capn15, Card19, Cavin3, Ccl2, Ccl5, Ccnt2, Cct2, Cd74, Cdc42, Cdh13, Cfl1, Ciao2b, Ciapin1, Cidea, Cisd1, Cisd2, Clcn1, Clic2, Coa5, Col5a1, Col6a1,
Col6a3, Copz1, Coq10a, Cox14, Cox6a2, Cox8b, Cpd, Cpne3, Creg1, Cryab, Csde1, Csrp3, Cyb5b, Daam1, Dapk1, Ddx6, Decr1, Desi2, Dusp2, Dusp7, Dync1li2, Eef1b2, Eef1g, Egln1, Ehd1,
Ehd4, Eif2s2, Esd, Etf1, Etfb, Ets2, Fam162a, Fbxw5, Fech, Fh, Fhl2, Fitm2, Folr1, Foxa3, Fth1, Gabarap, Gadd45a, Galnt2, Gatad2b, Gbe1, Gda, Gldc, Glod5, Gnao1, Gpcpd1,
Habp4, Hadh, Hadhb, Hal, Hand1, Hccs, Hhatl, Hip1, Hmga2, Hmgn1, Hopx, Hrg, Hrk, Hsbp1, Hspb6, Id3, Idh3g, Ifit3, Il6st, Immt, Inhbe, Ints13, Iqsec2, Irf7, Isg20l1,
Itm2c, Ivd, Kcna2, Kcnk3, Klf6, Klf9, Pnp, Kmt5c, Kti12, Lcp1, Ldb3, Lgals1, Lgals3bp, Lman1, Lmcd1, Lmod2, LOC100910558, LOC120101643, LOC690109, Lsp1, Ltbp4, Lynx1, Macrod1, Mag, Map2k5,
Mcee, Mdh2, Med1, Mef2a, Mfge8, Mgat3, Mgp, Mmp2, Mrpl15, Mrpl18, Mrpl30, Mrpl4, Mrpl45, Mrpl53, Mrps18b, Mrps28, Mrps30, Mrps35, Mtdh, Muc13, Mxd4, Myadm, Myl3, Myo9b, Ndufa3,
Ndufaf8, Ndufb11, Ndufb7, Ndufb8, Ndufs2, Ndufs7, Nedd4, Nexn, Nfib, Nlgn2, Nptxr, Nrep, Oas1k, Obscn, Olig1, Oxr1, Paics, Paqr6, Park7, Pcca, Pcsk7, Pcyt1a, Pdlim5, Pecr, Penk,
Pgm5, Phb2, Pkd2, Pkig, Pla2g5, Plaat3, Plpp3, Plpp7, Pmvk, Polr2c, Popdc2, Ppa1, Ppfibp1, Ppp1r18, Ppp4r3a, Prc1, Prdx2, Psenen, Psma2, Psmb10, Psmb9, Psmd11, Psmd2, Psmd4, Psmd6,
Psme1, Pth2r, Ptp4a3, Ptpa, Pts, Puf60, Qki, Rai14, Raly, Ramp2, Rarres2, Rbm8a, Rbpms, Retreg1, Rfng, RGD1561181, Rnf10, Rpl32, Rpl39, Rps11, Rps17, Rps3a, Rrad, RT1-Da, Rtl8a,
Samd9, Samm50, Sars1, Schip1, Scn4a, Sdhd, Selenoh, Septin2, Sf3b2, Sh3bgr, Slc25a30, Slc25a4, Slc4a1ap, Slc6a18, Slc7a9, Slpi, Snw1, Spink8, Srgn, Stat2, Stat3, Stmn1, Stmp1, Suclg1, Dst,
Sumo3, Tacr1, Tagln2, Tcf4, Tcp11l2, Tgoln2, Thada, Timm17a, Tmed10, Tmem134, Tmem82, Tnf, Tnfsf12, Tns1, Tpm4, Tprg1l, Tpt1, Trim63, Tsc22d1, Tsc22d4, Tsn, Ttn, Txlnb, Txn1, Tyrobp,
Ube2g2, Ubqln4, Uqcc2, Uqcrh, Usp18, Usp2, Vamp2, Vamp5, Vps51, Wbp1l, Wbp2, Xirp1, Ybx1, Zdhhc20, Zfx

Down-regulated or lower (285):
Unc5a Dsp Btbd1 Sdcbp Smad5 Cd36 Sert1 Sh2b1 Tspan3 Tjp1 Ppp1cb Pmp22 Rhoa Bri3 Itga7 Ankrd10 Tnnt2 Wsb2 Atp1b1 Tnni3k Ldhal1 Depp1 Fhl1 Fermt2 Kiaa1191
Myh11 Slc12a7 Pgam1 Camk1 Ube2z Chchd3 Dlat Mlip Pacsin2 Mfn2 Ccng1 Actn2 Vegfb LOC100125365 Lamb2 Sugp2 Fabp4 Ackr3 Cav1 Plaa Tln2 Mrps5 Serpini2 Rhog LOC685548
Nudt21 Akt2 Eif4e Msh2 Inpp5a Slc4a3 Vim Ankrd13c Hcfc1r1 Ndufa5 Gdi2 Ctdsp1 Yaf2 Eln Babam2 Canx Pls3 Bckdk Cops6 Arl6ip5 Sod2 Ppm1b Tmem38a Pdrg1 Clic5
Sorbs2 Ccn2 Luc7l2 Chmp5 Acta1 Ibsp Snx3 Kgd4 Gstm5 RGD1561117 Arhgap21 Chrna1 Rack1 Pgap6 Ccn3 Rps20 Strn4 Clk4 Hnrnpk Pdia3 Atp5po Mrpl11 Selenop Msrb1 Slain2
Hibadh Mrps16 Pdp1 Tmed2 Tuba1b Hspa8 Hk1 Vdac3 Rpl12 Grn Egln3 Mpc1 Acadl Dcn Rpl23 Gnb1 Rps6 Katnbl1 Acads Pdk1 Acaa2 Nomo1 Gyg1 Golga7 Sparcl1
Dock9 Nnt Amfr Rpl6 Ipo13 Hacd1 Dusp3 Ehd2 Tmpo Dhrs1 Tmed9 Tubb4b Cmpk1 Pmpca Abhd8 Dhrs11 Mybpc3 Cdc5l Shmt2 Lum Ndufb10 Rbm18 Hspe1 Vamp4 Cs
Mrpl16 Psme4 Plat Dctn5 Atp6v0b Bzw2 Nr0b2 Pdk2 Tmem126a Urod Asic3 Xpo7 Alas2 Ubr5 Pccb Mrps33 Ppp1r3c Dnaja2 Ywhah Copb2 Plcg1 Cpt1b Zeb1 Inha Ppp2ca
Ckm Kdelr1 Ccni Pde4dip Tep1 Emc10 Cox7b Pole4 Psma5 Tubb5 Slc35f5 Sypl1 Rpl10a Zfp36l1 Mylk3 Selenow Stard7 Itgb1bp2 Hectd1 Ezr Cycs Ndrg4 Nek7 Micos10 Casq2
Pabir1 Dram2 Cavin2 Gsta2 Rpl10 Zfand6 Efnb3 Psma1 Ints14 Cltc Ldha Prdx1 Alas1 Mavs Nsa2 Polr2f Hprt1 Selenof Ergic1 Atp5pb Ube2b Araf Sorbs1 Rab11a Sparc
Crat Atp5mc2 Rbm39 Kmt2b Ivns1abp Calm2 G0s2 Rps15 RGD1564906 Sdhb Coq3 Hsf1 Slc25a3 Swi5 Srsf5 Arl8b Dstn Rcan2 Pklr Calm3 Lsm5 Ugp2 Hmgn3 Kcnt1 Tpm2
Ppif Cpt2 Slc2a4 Tmem14c Akr1b1 Gja1 Sccpdh Pdlim3 Tcp1 Abi1 Tspan12 Gstp1 Sec31a Atp5f1a Shank3 Tagln Clu Ctbp1 Acadm Mtmr6 Pitpnb Tnni3 Txndc15 Cdipt Rad23b
Rps19 Gpc1 Rbis Ghdc Cep19 Smpd1 Tpm1 Acat1 Vdac2 Scp2
